CDK4_knockdown_225_GSE8866
Homo sapiens, Enrichr library Kinase Perturbations from GEO

Study: GSE8866
Set type: genes differentially expressed after knockdown, knockout, mutation or overexpression of the named gene
Resource: http://www.ncbi.nlm.nih.gov/geo/

Up-regulated or higher (300):
ZNF3, TTC8, APTX, CERK, SLU7, ENY2, ZNF610, CLDN12, RIMBP2, SEC22B, UBE2D2, LYPLAL1, FH, ANKRD11, BABAM2, TAF12, ATOH8, ZNF594, C12orf43, HEY1, MTX2, TRIM61, IFFO1, PSMA4, ZNF606,
ZNF485, DESI1, COMMD8, DPM1, SEPTIN7-DT, PTTG1IP, LUC7L3, ANAPC16, LINC00847, RABAC1, SULF2, OSBPL9, EIF3D, MAGEB2, EIF5B, TCP1, RIMS2, WIPI2, LINC01003, CLIP4, GALNT11, SSC4D, NUDT9, PSMD12, ARFIP2,
LOC400684, H2BC21, SLC25A11, SLC35D3, HARS1, ZBED11, LOC646903, TLE5, NDUFB1, NAP1L1, XPC, LOC100272217, COX16, DENND6A, BORCS7, TBCK, MOAP1, SMARCE1, ESR1, HDDC2, ELOC, ATP6V1E2, IARS2, CBR4, NBDY,
LACTB2, PLPPR5, LOC100505501, GGPS1, GHET1, DIABLO, GPHRA, NIPSNAP1, C18orf32, RGS5, HSD17B11, POC5, LYRM1, TMTC1, MED28, C6orf62, PNN, PTGES3, LYRM7, KCNJ12, DNAJA1, IFT74, TTI2, PACS2, CSTF3,
MARCHF11, DUSP11, NETO2, PRMT2, C12orf60, SECISBP2, MTERF3, MIR4458HG, EFR3A, PCGF3, SERP1, MRTO4, FRMD6-AS1, KIF1A, MAGED2, WDR5B, TMEM17, EBAG9, TMEM14A, ARID1B, ADI1, SCAF8, NOAZFP, EMC2, OMA1,
CNBP, GYG1, SRD5A3-AS1, LOC642361, OCIAD2, RHOBTB1, PHIP, RTL8C, CPSF3, LOC100129361, KCNJ8, LOC729088, NDUFS2, LINC00960, SUMF2, UBE2F, IMP3, RCOR3, KLF15, ZNF582, RIOK1, LOC730101, STMP1, PTER, ELAVL4,
HSBP1, THNSL1, LOC389834, GCH1, DUXAP9, SNUPN, GATC, PPP2R5E, SNHG14, ETFA, RAB11FIP2, VAMP4, DDX1, UBE2I, ELP1, RARA-AS1, FAM174A, GTPBP8, MFF, C7, RAB2A, SESN1, NARS1, MANBAL, GRB2,
MOB4, ARPC5L, UBE2D4, ZNF174, RPS6KC1, VPS26B, CDK11A, HMBS, ZKSCAN1, ANKRD46, RAB10, LOC728705, ARLN, ETF1, REEP5, MAK16, THRA, PHYH, PNMA1, DNAJC25, PCDHB2, ZNF239, SAP18, THOC5, IVD,
GLMN, LINGO2, PPP1CB, ERLIN2, TMEM179B, FIBP, PSPH, COA5, FYN, ZNF883, SDHAF3, AQP10, NDUFC2, SKP1, MEPCE, PFKM, ARHGDIG, PLCXD3, TAOK1, RNF123, GFOD3P, ARPC1A, DAPK3, THUMPD1, MED20,
WASF3, NKRF, TMED4, ORC4, ALDH2, RRAGA, PCOLCE2, PGM3, MTERF2, H2BC12, H2AJ, TM9SF3, TOB1, PARN, MTUS2, DDB1, PSMD10, CHGB, EEF1A2, STARD3NL, NAT9, PJA1, OAZ1, TRMT10C, ATF6,
POLG2, ZNF22-AS1, TPRG1L, RBMS1, EI24, METTL8, PDCD11, PKIA, SEPTIN6, TMEM120A, RBM26-AS1, GAP43, TMEM167A, LPAR3, TOMM34, ATP2C1, SET, ELP3, LIMCH1, MRPL42, ATP6V1G1, TTLL11, DARS1, ARPC2, DYRK1B,
CDK5RAP3, DDC, CIMIP5, SDCCAG8, HTR2B, PANK1, PFDN4, MSRB2, ZNF783, AATF, CCT7, MMADHC, NOSIP, SPATA7, UBXN8, LAMTOR3, HNRNPU, CNOT11, YWHAQ, SLC2A11, ZNF561, NRG1, SRPRB, ARMCX1, NSG1

Down-regulated or lower (300):
ABCB10, ABCF1, ABHD17A, ACOT7, ACOT9, ACSL1, ACSL3, AKR1B1, ANGPT2, AOPEP, AP1M1, AP2M1, AP3B2, ARIH2, ASB6, ASPHD2, ASS1, ATG5, ATXN1L, BAMBI, BASP1, BCAT1, BCCIP, BCL7B, BEX4,
BOD1, BSCL2, BTBD7, BUB1, C4orf46, C8orf88, CADM1, CAP1, CAPNS1, CCDC34, CCDC90B, CCNA2, CCNB1, CCT3, CDC23, CEP192, CEP78, CERS2, CGRRF1, CIAO2A, CIZ1, CNOT6, COG5, COPS8, COX11,
CPNE1, CPOX, CPSF7, CRABP2, CREB3, CRLF3, CRY1, CTBP2, CTDSP2, CWC25, CXXC5, DDIAS, DDX11, DDX18, DDX46, DDX47, DHCR24, DHCR7, DHFR, DLGAP5, DMAC2, DPAGT1, DPP8, EFHC1, EIF2B4,
EIF3I, EIF4E2, EIF5, EMC4, EML1, ENOPH1, ERCC1, EXOC2, FAM13B, FAM204A, FAM20B, FBXO21, FEN1, FLII, FXYD6, GABBR1, GADD45A, GAPVD1, GAS2L3, GDE1, GGH, GINS3, GNB2, GNPNAT1, GOT1,
GPAT3, GPN1, GPSM2, GSTM1, GTF3C2, H2AZ2, HAND1, HASPIN, HAT1, HCFC1, HDAC1, HDAC8, HEXB, HIGD1A, HMG20A, HMGXB4, HNRNPC, HNRNPH3, HSPA14, HTR1E, ICE1, IL13RA2, ILK, INA, ISOC1,
JADE1, JAKMIP2, JKAMP, KARS1, KAT5, KBTBD8, KCTD9, KDELR2, KIF11, KIF23, KIF3C, KLF6, KNSTRN, KRR1, L1CAM, LARS2, LASP1, LBR, LCLAT1, LOC81691, LRRC42, LYSMD4, MAD2L1, MAML1, MAP2,
MASTL, MATCAP2, MCM10, MCM7, MFHAS1, MORC4, MRM2, MRPL9, MSANTD3, MTARC1, MTMR12, MYCBP, MZT1, NAGA, NDC1, NECTIN2, NEU1, NHEJ1, NINJ1, NOL8, NQO1, NUDCD1, NUP35, NUP85, OIP5,
OLFM1, ORC6, OSTM1, PCLAF, PDHA1, PEA15, PEF1, PGAP4, PHF21B, PHF23, PHF6, PIGS, PIGU, PLS1, POLD2, POLE2, PPT1, PRC1, PRMT5, PRPS1, PSMC3IP, PSMC5, PSMD1, PSMD2, PSME3,
PUDP, QARS, R3HCC1, RAD1, RALGDS, RBBP7, RFC2, RFC5, RFLNB, RFWD3, RGS3, RHNO1, RHPN2, RNF112, RNF115, RNF138, RNF139, RNF4, RNPEP, RPA2, RPP30, RRAGC, RRAS2, S100PBP, SACK1D,
SCRN1, SEMA4B, SEPHS1, SFPQ, SFR1, SH3GLB1, SKA2, SLBP, SLC29A1, SLC30A1, SLC35C1, SLC61A1, SLC9A6, SNAP47, SNRNP27, SNRPD3, SNX6, SNX7, SOAT1, SPC25, SRD5A1, SRD5A3, SRSF2, SSRP1, SSX2IP,
ST8SIA3, STAU1, STK36, STN1, STXBP1, SZRD1, TCP11L1, TEX19, TEX30, TGFB1I1, THAP1, THOC2, THUMPD2, TINF2, TIPIN, TLE3, TM2D2, TMEM231, TMEM237, TMEM268, TMEM41B, TMX2, TNFRSF21, TPX2, TRIT1,
TSR2, TUBD1, TXNDC12, UBE2L3, UBL7, UBR7, URB2, USP11, UTP4, VEZF1, VRK1, WAPL, XPO5, YIPF6, YRDC, YY1, ZBTB2, ZMPSTE24, ZNF281, ZNF367, ZNF410, ZNF609, ZNF629, ZNF738, ZUP1
